Set: gibberellic acid-4234
Species: Homo sapiens
Database: Harmonizome dataset CMAP Signatures of Differentially Expressed Genes for Small Molecules
Set type: small molecule perturbation
Association: gene-small molecule associations by differential expression of gene following small molecule perturbation
Measurement: gene expression by microarray

Increased expression (99):
- ADAM12 (ADAM metallopeptidase domain 12)
- AGXT (alanine--glyoxylate aminotransferase)
- ALPI (alkaline phosphatase, intestinal)
- APBA1 (amyloid beta precursor protein binding family A member 1)
- APBB1IP (amyloid beta precursor protein binding family B member 1 interacting protein)
- APOH (apolipoprotein H)
- APPBP2 (amyloid beta precursor protein binding protein 2)
- ARHGEF38 (Rho guanine nucleotide exchange factor 38)
- B3GALT2 (beta-1,3-galactosyltransferase 2)
- B4GALT1 (beta-1,4-galactosyltransferase 1)
- C14orf93 (chromosome 14 open reading frame 93)
- C1S (complement C1s)
- CACNG1 (calcium voltage-gated channel auxiliary subunit gamma 1)
- CDY1 (chromodomain Y-linked 1)
- CEACAM1 (CEA cell adhesion molecule 1)
- CFAP410 (cilia and flagella associated protein 410)
- CLCN6 (Cl-/H+ antiporter 6)
- CNTNAP2 (contactin associated protein 2)
- CRISP2 (cysteine rich secretory protein 2)
- CTIF (cap binding complex dependent translation initiation factor)
- CTRC (chymotrypsin C)
- DDO (D-aspartate oxidase)
- DOCK5 (dedicator of cytokinesis 5)
- DSC1 (desmocollin 1)
- EXOSC2 (exosome component 2)
- FGFR3 (fibroblast growth factor receptor 3)
- GNL3LP1 (G protein nucleolar 3 like pseudogene 1)
- GPNMB (glycoprotein nmb)
- GRIK3 (glutamate ionotropic receptor kainate type subunit 3)
- HTR4 (5-hydroxytryptamine receptor 4)
- IL12B (interleukin 12B)
- IL1RN (interleukin 1 receptor antagonist)
- IL22 (interleukin 22)
- IL32 (interleukin 32)
- ITPK1 (inositol-tetrakisphosphate 1-kinase)
- KCND3 (potassium voltage-gated channel subfamily D member 3)
- KCNK12 (potassium two pore domain channel subfamily K member 12)
- KIF1A (kinesin family member 1A)
- KIF25 (kinesin family member 25)
- KRT85 (keratin 85)
- LILRB1 (leukocyte immunoglobulin like receptor B1)
- LILRB3 (leukocyte immunoglobulin like receptor B3)
- LOC284244
- LOC440895 (two pore channel 3 pseudogene)
- LRCH1 (leucine rich repeats and calponin homology domain containing 1)
- LSP1 (lymphocyte specific protein 1)
- MCF2L (MCF.2 cell line derived transforming sequence like)
- MEF2D (myocyte enhancer factor 2D)
- MTCL2 (microtubule crosslinking factor 2)
- NEBL (nebulette)
- NKG7 (natural killer cell granule protein 7)
- NNAT (neuronatin)
- NPR1 (natriuretic peptide receptor 1)
- NR0B1 (nuclear receptor subfamily 0 group B member 1)
- NRXN3 (neurexin 3)
- OR10C1 (olfactory receptor family 10 subfamily C member 1)
- OR2H2 (olfactory receptor family 2 subfamily H member 2)
- ORM1 (orosomucoid 1)
- OTOF (otoferlin)
- OXCT2 (3-oxoacid CoA-transferase 2)
- PAX8 (paired box 8)
- PCSK6 (proprotein convertase subtilisin/kexin type 6)
- PLA2G3 (phospholipase A2 group III)
- PLN (phospholamban)
- PRB1 (proline rich protein BstNI subfamily 1)
- PTPRR (protein tyrosine phosphatase receptor type R)
- RAG2 (recombination activating 2)
- RBFA (ribosome binding factor A)
- RGS5 (regulator of G protein signaling 5)
- RIMS3 (regulating synaptic membrane exocytosis 3)
- RNASE2 (ribonuclease A family member 2)
- RPL10L (ribosomal protein L10 like)
- SCGB2A1 (secretoglobin family 2A member 1)
- SEMA6A (semaphorin 6A)
- SGCG (sarcoglycan gamma)
- SIGLEC8 (sialic acid binding Ig like lectin 8)
- SLC12A5 (solute carrier family 12 member 5)
- SLCO5A1 (solute carrier organic anion transporter family member 5A1)
- SMG6 (SMG6 nonsense mediated mRNA decay factor)
- SNTB2 (syntrophin beta 2)
- SOCS3 (suppressor of cytokine signaling 3)
- SOX2 (SRY-box transcription factor 2)
- SPART (spartin)
- SPTBN5 (spectrin beta, non-erythrocytic 5)
- ST8SIA3 (ST8 alpha-N-acetyl-neuraminide alpha-2,8-sialyltransferase 3)
- SZT2 (SZT2 subunit of KICSTOR complex)
- TDRD12 (tudor domain containing 12)
- TIAL1 (TIA1 cytotoxic granule associated RNA binding protein like 1)
- TMEM212 (transmembrane protein 212)
- TNFRSF9 (TNF receptor superfamily member 9)
- TRD (T cell receptor delta locus)
- TRIM49 (tripartite motif containing 49)
- TSPAN7 (tetraspanin 7)
- TTC9 (tetratricopeptide repeat domain 9)
- TUBA3C (tubulin alpha 3c)
- UTS2 (urotensin 2)
- VIPR2 (vasoactive intestinal peptide receptor 2)
- VNN1 (vanin 1)
- WAPL (WAPL cohesin release factor)

Decreased expression (98):
ARPIN ARHGAP45 CDH10 FAM184A LY6G6C ZNF37BP CAMKMT YY2 CA9 GDAP1 PXMP4 CDHR2 KCNS3 PAK3 IKZF5 AEN FGF20 ABCC2 C22orf46P PLCG2 UNC93B1 ZBTB22 ST3GAL5 MATN3 B3GNT3
RAB40A FLCN CYP7B1 VN1R1 MBTPS2 KMT5A H4C3 CCL2 POM121 TMEM8B GLE1 TLR2 ALDH2 CDK3 FBXO46 ADTRP SLC41A3 SLC25A23 THRB DOK5 HERC6 LAX1 ACOX3 TXLNG ATAT1
H1-6 GABRP VGF PSMB9 THBS3 CMKLR2 TSNAXIP1 SRD5A3 ALOX12P2 MCTP2 PAIP2B KCNMB4 LOXL3 TRMT9B IER3IP1 NFKBIL1 ADGRE2 SLC18A2 CCDC85C USP19 DDX31 SAYSD1 COL9A2 KIF13A TMSB15A
ANGPT4 KLHL25 LLPH PRKG2 ZNF222 TEX15 GTF3C4 SLN CPLANE1 KCNN4 FLT4 H3C3 PCOTH MED31 KRT8P12 CPEB1 ARHGAP10 IL36RN HSPB6 ERN2 C1orf159 CBLIF H2BC17
